# SFN

Organism: Homo sapiens
Source: Harmonizome dataset CM4AI KOLF21J CRISPRi Gene Perturbation Atlas
Set type: gene perturbation
Association: gene-gene perturbation associations by differential expression of gene A following perturbation of gene B
Measurement: gene expression by RNA-seq

stratifin.  (NCBI Entrez Gene Database, 2810)

Increased expression (202):
CIMIP2A, CCN3, ODAD1, MST1, GFAP, TTPA, NOD2, CLEC3A, SVOP, ANKS6, C11orf16, TARM1, C19orf67, C16orf78, TNFRSF13B, MYOCOS, THSD1, SMIM35, UBE2L5, TTC22, GJC2, ACKR1, CYB5R4, TBX15, ZACN,
TBX18, MYBPHL, RUNDC3B, MYH13, CTRC, IGFL3, GPR156, GLYAT, CYP4A11, OR2J3, UBASH3A, IL18R1, MYL6, GSTT2, ASS1, THEMIS, CLEC14A, CHML, MYO1A, REPIN1, KCNE4, TMEM217, F7, SLC39A4, SP7,
ASB17, DIO3, TMEM132C, INHBB, LAPTM5, CCDC42, KL, CLEC6A, ABCC11, HTRA4, IRAG2, H2BC1, CPHXL2, CCN6, TRARG1, CCDC187, H2BC3, CPHXL, LY6L, H3C13, LOC124902694, TBC1D3I, CFAP52, FMR1NB, PTH,
BAD, P2RY2, FPR2, TRANK1, PLCXD3, OR2A5, PTTG2, TMEM276-ZFTRAF1, RAB4B, ACTL10, PTPRH, NPHP1, HOXC5, LSP1, FOXI2, NR0B1, UTS2, SPDYE8, FAM9C, SEL1L, KCNK4, VWA3A, PCDHGB1, MORC1, TEKT2,
KCNC2, FCN1, PPP1R14C, STMND1, SLC22A24, PLGLB2, NTF3, TBX1, HECW1, EREG, OR52K1, SLC6A13, KCNF1, BPIFB4, DRD2, CPSF4L, C2CD4B, CRYBB2, ARR3, BTNL3, C2CD4A, ZBP1, EDN3, DHX8, GAGE10,
KCNJ16, BEAN1, CHAD, CTSS, CERKL, BCL2L13, CDC14C, POU4F1, SLC35E3, TMEM88, OR14A2, PHOX2A, CHST5, IRX4, IRX1, NPC1L1, GALP, SLX1B, TEX38, CYP3A5, TH, PIK3R6, PIP, PDCD1LG2, GDPD3,
PARP15, SIGLEC15, PRSS38, DLX6, IL5RA, OTOP1, PENK, ZPLD1, INKA2, PSRC1, PHGDH, NUDT13, DEPP1, CAB39, CLEC4A, LMO1, EIF3CL, CXCR4, STK40, HDHD2, UTF1, ACAP1, GPR161, SHBG, PAPSS1,
EIF3D, SYNRG, TMEM17, BIN3, CRACR2A, CACNG6, NUP62, TRIR, THAP3, KCTD16, IFNAR1, GOSR2, EP400, PAPPA, NUDC, PSMA7, PDCL3, RPL21, TJP1, KCNH4, NCR3LG1, APBB2, PSMA2, GTF2IRD1, PHAF1,
SUMF2, KIF26A

Decreased expression (92):
ARHGEF6 XDH F10 ZNF100 MBD5 C6orf163 AADACL3 VANGL1 FYB2 PTBP3 NFAT5 PCDHGB7 BTN1A1 FCGBP PABPC1 AKR1C1 ANKS1A PPP1R13L EOLA1 YY2 PLCD3 ABO STRA6 ZNF230 CD38
P2RY11 NDC1 ZBTB4 R3HDM4 ASB7 HFE RNF26 EPDR1 SRF GUCY2F SNPH TRPV6 SRXN1 PLEK2 KLK3 MAGEA2 FOLR1 SLC26A9 NANOS3 COLEC10 GFRA3 MUCL3 BMP3 DCST1 ZMYND12
OR13A1 KLHL6 S100A14 CAMK2B GREM1 BAIAP3 ITGA10 CCDC83 RIBC1 LEP ARHGAP40 EBF3 FAM151A TMC3 LCNL1 ZNF562 RMND5B KCNIP1 ALKBH1 TRIM44 CNOT12 ROBO2 FSBP DLEU7 ZNF697
PTCH2 HSD17B1 CRLF2 SLC24A5 CELSR3 ADGRD2 PITPNM2 CCDC85A NIBAN2 RINL HUS1 DHX36 NFE2L3 RASD1 GH2 CCDC121 SULT2B1
